Tazarotene_SW 1088
Homo sapiens, Harmonizome dataset Tahoe Therapeutics Tahoe 100M Perturbation Atlas

Tazarotene perturbation in SW 1088 cell line (Tahoe Therapeutics)

Set type: drug perturbation
Association: gene-drug perturbation associations by differential expression of gene following drug perturbation
Measurement: gene expression by RNA-seq

Increased expression (100):
NDRG1 P4HB EGFR ERRFI1 PTPN14 JARID2 RALGAPA2 DCBLD2 KLF7 EIF2A EFNA5 SYNPO ZMYND8 SEC24A NAV2 BACE2 LUC7L2 CAPRIN2 SLC2A1 USP24 MMP12 NOTCH2 RIN2 ZNF133 RNF145
ABLIM3 LUC7L3 HDAC9 FMNL2 EFL1 FBXL5 PDK3 EGR1 ZMIZ1 CYLD SNX13 GPR107 MBOAT2 BIN3 UBR3 NRXN3 FRMD5 PRP4K KCNMA1 EPC1 ROBO2 EPB41 RALY AP3B1 UQCC1
IL15 ITGB5 FAF2 LNPEP ATP13A3 TNPO3 UBA6 SETX PTBP2 ATP1A4 CTTNBP2NL ASAP2 PGM1 ZNF331 WDR1 SRGAP1 FRMD4A LRCH1 SMAD2 SPOPL RBAK-RBAKDN MAPK1 ZNF146 RAPH1 NRIP1
FRMD6 HYCC2 FGFR2 ITCH SMC3 STAM2 MSN NBAS DOCK5 PDGFRB MLLT10 CRLS1 RALA HNRNPDL PPIG TENT5C CEP120 DSPP ECPAS ARHGAP22 TENT2 GPAT3 ZMYM6 GTPBP1 MYO19

Decreased expression (100):
GAPDH, TMSB10, MT2A, VIM, B2M, HSP90B1, HSPA5, SPARC, HLA-B, COL1A1, COL6A3, FN1, CALU, UBC, COL1A2, PTMA, ZC3HAV1, CANX, TGFBI, ENO1, LOXL2, HLA-C, POTEF, MAP1B, SERPINE2,
FTL, AHNAK, P4HA2, HLA-A, PRSS23, SEPTIN7, CCNI, TIMP3, STC1, MT1X, S100A10, PDIA3, COL6A2, SDC4, ERC2, MARCKS, LDHA, TPT1, ITGB1, SOD2, IGFBP7, CD44, HDLBP, EIF1, TXNIP,
CAVIN1, ITGA5, RPL28, TPM4, TOP2A, NUCKS1, F3, LOC112694756, SEC31A, P4HA1, ANXA2, RPLP1, PKM, COL6A1, LMAN1, RPS8, HNRNPA2B1, LGALS1, SCD, PABPC1, DDIT4, ARL6IP1, FUS, TMEM158, MAP4K4,
RAB1A, ACTG1, NR3C1, BSG, H3-3B, CYP1B1, HNRNPH1, S100A9, HYCC1, RHEB, SLC16A1, OGA, HMGB1, MTPN, COL5A2, VCL, TPM2, KMT2E, LOX, HOOK2, CAV1, LIMS1, EXT1, ABL2, S100A6
